Organism: Homo sapiens
Source: Enrichr library LINCS L1000 Chem Pert
Set type: genes differentially expressed after treatment with a drug or compound
Resource: https://clue.io/

Up-regulated or higher (58):
HTR2C AURKA HSPA13 SYNE2 CTRB2 KPNA6 ZNF83 CALCRL PPWD1 NR0B1 ZWINT AFF3 FOXM1 TMEM158 LDLR NR0B2 CLINT1 BAX HFE PRY ZWILCH SLC27A3 CEP76 ZXDB CD47
MAU2 ZNF821 ACSF2 MAGI1 BIN3 SPICE1 AGO2 FEZ2 ATP8B2 KDM3A ITGA2B ADH5 KAT7 OLFML1 KCNK7 MLN ASRGL1 RUSF1 MBNL1 HTR3A KHDRBS3 DLK2 SMAD3 GREM2 EIF1AX
AKR1C3 ACSL5 PRPF4 MVB12B ABI2 ALDH3A2 GYG2 CNDP2

Down-regulated or lower (61):
- AAK1 (AP2 associated kinase 1)
- ABCC6 (ATP binding cassette subfamily C member 6)
- ABCC8 (ATP binding cassette subfamily C member 8)
- AFF1 (ALF transcription elongation factor 1)
- AICDA (activation induced cytidine deaminase)
- AKR1C1 (aldo-keto reductase family 1 member C1)
- AKT3 (AKT serine/threonine kinase 3)
- ALDH9A1 (aldehyde dehydrogenase 9 family member A1)
- ALDOA (aldolase, fructose-bisphosphate A)
- APMAP (adipocyte plasma membrane associated protein)
- APOOL (apolipoprotein O like)
- ARHGAP25 (Rho GTPase activating protein 25)
- ASIC2 (acid sensing ion channel subunit 2)
- ATP5MG (ATP synthase membrane subunit g)
- ATP5MJ (ATP synthase membrane subunit j)
- ATP8A1 (ATPase phospholipid transporting 8A1)
- CACNA1I (calcium voltage-gated channel subunit alpha1 I)
- CACNB2 (calcium voltage-gated channel auxiliary subunit beta 2)
- CAMK2A (calcium/calmodulin dependent protein kinase II alpha)
- CASKIN2 (CASK interacting protein 2)
- CASP10 (caspase 10)
- CCNC (cyclin C)
- CD80 (CD80 molecule)
- CDC14B (cell division cycle 14B)
- CGGBP1 (CGG triplet repeat binding protein 1)
- CHML (CHM like Rab escort protein)
- CHRNG (cholinergic receptor nicotinic gamma subunit)
- CLEC1B (C-type lectin domain family 1 member B)
- CLN5 (CLN5 lysosomal BMP synthase)
- CSF2RA (colony stimulating factor 2 receptor subunit alpha)
- DNTTIP2 (deoxynucleotidyltransferase terminal interacting protein 2)
- EFCAB11 (EF-hand calcium binding domain 11)
- ENPP1 (ectonucleotide pyrophosphatase/phosphodiesterase 1)
- EPAS1 (endothelial PAS domain protein 1)
- ERAP1 (endoplasmic reticulum aminopeptidase 1)
- ERV3-2 (endogenous retrovirus group 3 member 2)
- GATA3 (GATA binding protein 3)
- GJB5 (gap junction protein beta 5)
- GORASP2 (golgi reassembly stacking protein 2)
- HLA-DRA (major histocompatibility complex, class II, DR alpha)
- HLF (HLF transcription factor, PAR bZIP family member)
- HUS1 (HUS1 checkpoint clamp component)
- IDE (insulin degrading enzyme)
- IDH2 (isocitrate dehydrogenase (NADP(+)) 2)
- ITGA2 (integrin subunit alpha 2)
- JMJD7 (jumonji domain containing 7)
- KCND3 (potassium voltage-gated channel subfamily D member 3)
- KIF14 (kinesin family member 14)
- KRT8P12 (keratin 8 pseudogene 12)
- LPGAT1 (lysophosphatidylglycerol acyltransferase 1)
- NPEPL1 (aminopeptidase like 1)
- NPR2 (natriuretic peptide receptor 2)
- NPRL3 (NPR3 like, GATOR1 complex subunit)
- NRIP3 (nuclear receptor interacting protein 3)
- NRSN2 (neurensin 2)
- PLSCR1 (phospholipid scramblase 1)
- REEP4 (receptor accessory protein 4)
- RPAP1 (RNA polymerase II associated protein 1)
- RREB1 (ras responsive element binding protein 1)
- SOX11 (SRY-box transcription factor 11)
- TMEM164 (transmembrane protein 164)

Set: CPC019 MCF7 6H-BRD-K32238524-10.0
